GNPTAB
Homo sapiens, CM4AI KOLF21J CRISPRi Gene Perturbation Atlas, Harmonizome

Up-regulated genes (209):
ABCC9, ABCG4, ACKR5, ACTG2, AKR1B15, ALDH16A1, APBA2, ARAP2, ATP12A, AURKC, AVPR2, BAHCC1, BARX1, BCL9, BDKRB2, BHLHA15, C1orf87, C22orf42, C2orf80, C9orf57, CA3, CACNG5, CALCRL, CALHM6, CARD18,
CATSPER1, CCDC190, CCR6, CD19, CD22, CEP135, CFAP126, CHI3L2, CHRNA1, CLCN5, CLDN14, CLDN34, CNPPD1, COL28A1, CRAMP1, CSNK1D, CYP2C19, DDX4, DNAH12, DNAI2, DOCK11, DRC5, DYNC2H1, ELFN2, FAM216B,
FAM229B, FAM3D, FDXACB1, FER1L6, FOXD1, FOXL2, GJA3, GJE1, GNB4, GPR150, GPR26, GPRC5B, GSDMA, HAGH, HAUS1, HGD, HK3, HMGCS2, HNF4A, HS3ST6, HSPB6, IMPG1, ISLR2, IZUMO1, JADE2,
KCNA1, KHDC3L, KIAA2012, KLHDC1, KLHDC8A, KLHL33, KRT80, KYNU, LEP, LGALS3BP, LHX6, LOC124900192, MAOA, MAP3K11, MATCAP2, MDC1, MED21, MEMO1, MESP1, MFAP4, MLIP, MMP20, MRC1, MSTN, MT1M,
MTO1, MUC6, MYL5, MYO5A, MYOG, MYOT, NBEA, NHSL3, NPIPB11, NRN1, NSG2, OAZ3, OBI1, OLFML1, OPTC, OR10H1, OR1C1, OR2H2, OR4N2, OR51Q1, OR52N5, OR56A3, OR6J1, OR9Q1, OXCT1,
OXT, PADI3, PCDHGB3, PF4, PGBDF, PIH1D2, PIRT, PLA1A, PLIN2, PLS3, PNMA6F, PNRC2, POF1B, POU2F3, PPIP5K2, PPP1R3A, PRAP1, PRDM16, PRRG4, PRSS38, PTPN20, PTPRD, R3HDML, RAET1E, RASAL3,
RBBP8NL, RBM24, RGS22, RGS4, RHCG, RIIAD1, RNF126, RRH, S100Z, SCCPDH, SFN, SH3TC2, SINHCAF, SLC22A14, SLC33A1, SLC6A13, SLCO2B1, SLCO5A1, SMIM10, SP6, SPACA3, SPACA4, SPDEF, SPHK1, SPRR2F,
STXBP4, SUDS3, SUGP1, SVOPL, SYCP2, TAS1R2, TAS2R19, TCF23, TEKT5, TEX46, TEX53, TF, TJP2, TLR7, TMA7B, TMEM235, TMEM81, TMOD3, TNS4, TRPC5OS, TSPAN16, TUG1, UGT1A8, UPK1A, UROC1,
WNT10A, WNT16, XCL1, XPNPEP2, ZDHHC17, ZNF541, ZNF586, ZNF654, ZNF726
